Organism: Homo sapiens
Source: Enrichr library LINCS L1000 Chem Pert
Set type: genes differentially expressed after treatment with a drug or compound
Resource: https://clue.io/

Up-regulated or higher (12):
- UTP25 (UTP25 small subunit processome component)
- DKFZP434A062 (uncharacterized LOC26102)
- ASAP3 (ArfGAP with SH3 domain, ankyrin repeat and PH domain 3)
- NQO2 (N-ribosyldihydronicotinamide:quinone dehydrogenase 2)
- AP1S1 (adaptor related protein complex 1 subunit sigma 1)
- AZGP1P1 (AZGP1 pseudogene 1)
- TGFBR2 (transforming growth factor beta receptor 2)
- JPT2 (Jupiter microtubule associated homolog 2)
- NOS3 (nitric oxide synthase 3)
- ARHGAP35 (Rho GTPase activating protein 35)
- ATF1 (activating transcription factor 1)
- HNRNPH3 (heterogeneous nuclear ribonucleoprotein H3)

Down-regulated or lower (13):
CDKN1A, RBM15B, LSR, PDIA6, SYPL1, TM9SF3, ZNF132, DUSP3, ACTB, BCL6, CNOT4, CES3, IQGAP1

Set: CPC019 PC3 24H-BRD-K67870070-10.0
